Gene list: Myd88 KO mouse GSE17268 sample 1127
Species: Mus musculus
Database: Enrichr library Gene Perturbations from GEO
Study: GSE17268
Set type: genes differentially expressed after knockdown, knockout, mutation or overexpression of the named gene
Resource: http://www.ncbi.nlm.nih.gov/geo/

Up-regulated or higher (281):
Gpi1, Tmed9, H2-Q2, Ndufs7, Krt18, Ctsd, Rps28, Ddt, Acadvl, Tgoln1, Trp53inp2, H2-Q4, Slc25a19, Pfkm, Slc25a1, Srebf1, Elapor1, Bst2, Rps21, Idh3g, Acta1, Anapc13, Asns, Lzts2, H2-K1,
Acaa1a, Gm4736, Prkaca, Dusp26, Ndufa7, Lman1l, Sparc, Lamp1, Rpl36, Tg, Lbp, Hp, Prnp, Hadhb, Gp2, Comt, Scpep1, Slc35b1, Selenbp2, Atp5pd, Igfbp5, Plin2, Ndufa2, Plin1, Slc39a7,
Cd151, Myh9, Pcyt2, Foxa2, Erdr1x, Crat, Rbp4, Ubb, Pigt, H2ac1, Lrrc58, Tapbp, H4c9, Rnpepl1, Agr2, Lsr, Sec61a1, Pygl, Ctsb, Plpp3, Mknk2, Slc1a5, Pbxip1, Parm1, Tspan1,
Creld2, Gale, Acta2, Ndufb8, Ca3, Sap30l, Smdt1, Mfge8, Ndufb11, Eif1, H2ac20, MARC2, Fmc1, Clec3b, Ehd4, Acbd4, Rgma, Chchd10, Krtap4-6, Ndufa13, Mrps34, Rab5c, Eif3g, Ndufa12, Crip2,
Egr1, Scd1, Atp5f1d, Prxl2a, Cidec, Myh7, Anapc5, Ifi27, Myl6, Scgb3a1, Tagln, Cox6a1, Ddost, Lrrc26, Scyl1, Atp5mc2, Echs1, Ctdsp1, H2aj, Ltbp4, Rab15, Ucp1, Etfb, Pgam1, Cd81,
Uqcrc1, Dcaf11, Timp2, Nat8l, Tnnt1, Cidea, Muc5b, Cavin1, Rbl1, Rasl12, Rpl8, Ifi27l2a, Serf2, Krt75, Nkx3-1, Pdia3, Galnt12, Gpd1, Junb, Aurkaip1, Angptl4, Sdhd, Vegfb, Cox8b, Cox5b,
Pink1, Ldlr, Plekhb1, Hexb, Phlda3, Elovl6, Pcx, Slc4a7, Apoe, Apoc1, Ppib, Zyx, Gm9757, Rnaset2b, Gmpr, Aco2, Sbpl, Npc2, Chchd2, Letmd1, Pth, Ybx1, Aldoa, Dmbt1, Tmbim6,
Ndufv1, Eci1, Mylk, Acacb, Cs, Edf1, Chga, Chn1, Ndufa1, Rpn2, Gm6607, Pglyrp1, Tmem109, Clca1, Rpn1, Slc2a4, Lypla2, Psme1, Ndufc2, Rplp1, Stard10, Psmd3, Abhd4, Fau, Cacna1s,
Creb3l4, Cnn1, Rab5if, Ldhb, Mdh2, Ifitm3, Shisa5, Ctss, Thrsp, Csrp1, Uqcc3, Rpl38, H2-T10, Aifm2, Gm13777, Rabac1, Hspa5, Glul, Ptms, Scgb1a1, 2410022M11Rik, Atp5f1e, Rtp4, Fabp4, Myh4,
Dhrs7, Fth1, Msln, Fasn, Sun2, Taldo1, Slc36a2, Flna, Tff2, Aacs, Nbl1, Cox8a, Ltf, Myl9, Dbi, B2m, Nme2, Msrb1, Adipoq, Cfap144, Tmem223, Tnnc2, Mrps16, Gpx1, Uqcr10,
Ly6e, Pnpla2, Scd2, Npdc1, Cox4i1, Uba52, Rplp2, Uqcrh, Cirbp, Ndufb9, Cd74, Tpm2, Churc1, Dgat2, Mcrip2, H1f10, Rpl41, Tmed3, Actc1, Myh11, Lgals1, Tkt, Nomo1, Acaa2, Atp5me,
Ubc, Aqp5, Gstm2, Rps16, Cldn3, Tff1

Down-regulated or lower (319):
Aldh1a1, Cebpd, Myh1, Csrp2, Rpl36a, Lum, Ckm, Grn, Ccl19, Cxcl17, Atp1a1, Aqp3, Crct1, Cbr3, Gyg1, Ccdc181, Mgp, Pgrmc1, Rpl11, Omd, Tppp3, Hspd1, Lyz2, Limd1, Cox7a1,
Coxfa4, Ctsl, mt-Nd4l, Atp5f1b, Tcap, Myoz1, Vopp1, Sub1, Dcpp1, Iftap, Uqcc2, Tpm4, mt-Co2, Prdx1, Plac9, Prdx6, Sgk1, Ptgr1, Cyp2a5, Krt4, C3, Lce3f, Sftpd, Rps23, Sprr3,
Sec14l3, Ndufb2, Lce1f, Lce1d, Cfd, Lypd2, Ptp4a2, Tpm1, Rps3a1, Hnrnpa3, Golga4, Cdhr4, Hspa8, Arpc1b, Kprp, Ucma, Rps7, Akr1c18, Cacybp, Ccn2, Ankrd23, Ckmt2, Fkbp3, Muc20, Ogn,
Rps11, Mrpl14, Oxct1, Cysrt1, Lamtor3, Rack1, Adss1, Psapl1, Dnajb1, Adam8, Ppp1cb, Tnni2, Selenok, Itm2b, Mrpl55, Chchd1, Lars2, Ces1d, Sem1, Hopx, Gsto1, Hsph1, Calm2, Mlf1, Serpinb12,
Col3a1, Cox17, Slc25a4, Avpi1, Gclc, Gpx2, Calml3, Slc39a4, Tomm7, Cytl1, Sprr2a1, Ada, Rps15a, Tmsb4x, Cbr2, Atp5f1c, Morf4l2, Loricrin, Lce1c, Neat1, Rps12, Hnrnpm, Pgam2, Pcolce, Ndufs1,
Pon1, Tmem158, Psma1, Vdac1, Slc15a2, 2310057J18Rik, Rps20, Atp5mc1, Cibar2, Fetub, Lyz1, Lce3c, Timp3, Rpl39, Uqcrb, Krtdap, Pls3, Atp5mk, H2bc4, Nr4a1, Blnk, Ly6d, Asprv1, Rprd1b, Rsrp1,
H2bc14, Dynlrb1, Ddx5, Cnfn, Lce1a1, Rpl9, Hsp90aa1, Selenbp1, Clic1, Hprt1, Eef1b2, Gsn, Dcn, Mb, Cyp4b1, Rheb, Sult1d1, Mgst2, Sec23b, Galk2, Comp, Drc1, Ndufb10, Ktn1, Cfb,
Rps27, Itm2a, Cyp2a4, Tpo, Cd34, Ahsa1, Jchain, Mt2, Tuba1a, Adh7, Col1a2, Col1a1, Lpo, Hspb1, Dynlt1b, Lpl, Cavin2, H3f3a, Cyp2f2, Thbs4, Akr1b8, Acot13, Hint1, Fhl1, Pomp,
Hnrnph1, Igfbp7, Csn3, Col8a1, Mat2a, Rpl23, Mylpf, Atp5mc3, Sumo1, Hba-a1, Smpdl3a, Fabp3, Rhoc, Gas6, Atp5pf, S100a14, Lce1e, Gsta3, Arln, Anxa8, Rps3, Wfdc18, Cox7b, Lypd3, Tnnt3,
Ran, Reg3g, Hsp90b1, Klf4, Rpl26, Bpifb1, Rpl7, Krt23, Cfap126, Rps14, Krt15, Cish, Hba-a2, Cyp2a22, Strn3, Selenop, Perp, Eef1a1, S100a6, Hbb-bt, Vdac3, Ptprz1, Klf2, Myl1, Rps8,
Serpinb5, Ftl1, Fstl1, Pttg1, Cst3, Nphp1, Dio2, Ecrg4, Mdh1, Rpl34, Gstp1, Nupr1, Krt19, Sprr1a, H2bc26, Lce1i, S100a9, Slpi, Dynlrb2, Fam25a, Luc7l3, Morf4l1, Sbsn, Aldh3b1, Lipf,
Rps4x, Uqcrc2, Sparcl1, Ndufa5, Ift43, Sec61g, Cxcl5, Ly6a, Ctsh, Ly6c2, Cfap298, Fmo3, Pkp1, Lce1b, Krt13, BC048546, Calm4, Gadd45g, Slc25a5, Rpl5, H3f3b, Gstm3, Calca, Iglv1, Txnrd1,
Ifitm1, Sdhb, Ak1, Bpifa1, Trdn, Plac8, Xirp2, Plet1, Cox6a2, Elof1, Npm1, Anxa1, Myh2, Gng11, Rps27a, Cd14, Nrap, Ndrg2, Myot
